Altretamine-13 mg/kg in Corn Oil-Rat-Liver-5d
Rattus norvegicus, Enrichr library DrugMatrix

Set type: genes differentially expressed in rat or human cells and tissues after a compound
Resource: https://ntp.niehs.nih.gov/drugmatrix/

Up-regulated or higher (316):
C5l1, Gadd45gip1, Calm2, Atp6v1f, C1qbp, G0s2, Slc10a1, Cfl1, Timm23, Crym, Nrep, Azgp1, Araf, Pdlim1, Fah, Btg2, Kat2b, C1qc, Tmem205, Sub1, C4bpb, Ube2b, Ctsd, Psmb7, Cyb5a,
Dram2, Gk, Tmbim6, Ndufs7, Nptxr, Decr1, Psmb2, Ephx2, Ndufb7, Adi1, Fkbp11, Cyp2c11, Fam3a, Ndufb11, Park7, Plg, Apoa2, Cyp2a2, Sephs2, Sult2a1, Fth1, Apoe, Herpud1, Pecr, Hoga1,
As3mt, Nubp1, Shfl, F10, Ibsp, Tpt1, Rpl10, Gjb1, Arf4, Fabp7, Tagln2, Apcs, Insig2, Ak3, Cstb, Pck1, Tsku, Carhsp1, Tat, Atp5mc2, Ephx1, Mgst1, Hacl1, Ssr2, Fetub,
Atp5pb, Atp5po, Idi1, Stradb, Cib1, Sod1, Gchfr, Cops9, Rps20, Lrp11, Ldha, Creg1, Prdx4, Kmt2b, Acyp1, Aif1, Cyp1a2, Ca5a, Rpl32, LOC679725, Cyp3a18, Cyp2e1, Psma4, Emc3, Upb1,
Sccpdh, Serpina3m, Tbca, Psmb10, Irf9, Rnf5, Nudt7, Hprt1, Ndufb10, Cyp3a9, Sult1e1, LOC120102456, Vmp1, Fdft1, Psma2, Sdf4, Vtn, Fmo1, Mif, Psmd3, Cd14, Ang, Akr1a1, Mfsd2a, Clpx,
Baat, Msmo1, Bola1, Havcr1, Pold4, Atp5f1d, Nr0b2, Mbl1, Kynu, Ndufa5, Psma6, Abhd14b, Rraga, Ldhal1, Psmd4, Sert1, RGD1565157, Rnd2, Fmo5, Trir, Rdh7, Micos10, Serpind1, Tmt1a, Acadl,
Pxmp2, Ccl6, Selenbp1, Hhex, Ppdpf, Spp2, Stmp1, Atp5f1c, Acox2, Bsg, Vdac3, Use1, Pbld1, Ube2v2, Cisd1, Glyatl2, Icam1, Cela1, Cth, Snrpb, Gamt, Acp3, Dcxr, Bcap31, C5h1orf210,
Btf3, Otc, Txn1, Chpt1, Gabarap, Irf7, LOC366772, Zfp36l1, Cyp8b1, Trappc6a, Rheb, Higd2a, Tmem256, Adtrp, Ptpa, C1qb, Asgr2, Cept1, Dpyd, Aadac, Cycs, Stbd1, Zfp36, Gadd45a, Mst1,
Mrps5, Hspe1, Rpl10a, Rpl29, Prelid1, Mrpl17, Acaa2, Sdhd, Cyp4f6, Rnase4, Hcfc1r1, Ifit3, Lage3, Pemt, Mtarc1, Atp5mc1, Cfi, Rbp1, Rps8, Pgam1, Tpm4, Ugt2b15, Cpt1a, Ppm1a, Slc27a2,
Tuba1b, Cyp51, Rpl35a, Uxt, Uqcrh, Slc22a1, Cd63, Farsb, Golga7, Rnasek, Aox1, Lamtor2, Rpl39, Ppp1ca, Hadh, Mrps33, Hadhb, Cr1l, Dmgdh, Fam162a, Plbd1, Acta2, Psma1, Cyp3a23-3a1, Pabir1,
Sult1a1, Tagln, Usp18, Gsta3, Nipsnap3a, Cideb, SULT1C1, Grpel1, Lcat, Pnrc1, Selenoi, Mdh2, Mag, Serpina3n, Cyp2c22, Tm4sf4, Ninj1, Cdk1, Tars1, Perp, Nipsnap1, Chka, Ctss, Cox5a, Lamp2,
Pigr, Fcgrt, HSD3B, Manf, Timm8a1, Sigmar1, Cox7a2l, Fuca1, Asgr1, Prdx1, Agt, Dctpp1, LOC498277, Nme2, Akr1d1, Oas1k, Ndufs2, Proc, Smad5, Lurap1l, Tnfsf12, Gnmt, Ssna1, Masp2, Npc2,
Cdo1, Vps29, Rnls, Avpr1a, Apoa1, Ndufb8, Pon2, Rps10, Sqor, Fbp1, Uqcc2, Nsdhl, Sar1b, Sec11a, Itih3, Inmt

Down-regulated or lower (284):
Tbce, Ntmt1, Cdv3l1, Pah, Acadvl, Tm9sf2, Rai14, Tst, Aifm1, Amfr, Alcam, C3, Plk2, Cox7b, Mpp1, Phb2, Ftcd, Ces1e, Napa, Rps6, P4hb, Acaa1b, Gbe1, Eif2s1, Gucy1b2,
Puf60, Itm2c, Sdcbp, Abcb11, Bnip3l, Fahd2a, Khk, Vdac2, Fads1, Mrfap1, Cxcl12, Hspa5, Plau, Apoa5, Rpsa, Nsun2, Ltap1, Ehhadh, Sec22b, Pgk1, Clu, Adora3, Mrpl16, Adh1c, Mrpl9,
Abcc6, Tacr1, Tmem176a, Rpp14, Cyp2c6, Ubqln1, Bckdhb, Rbbp7, Fbxw5, Rps11, Serpina3c, Alb, Dus1l, Usp3, Mxd4, Erlin1, C17h6orf62-ps1, Fads2, Acadm, Comt, Fabp1, Cavin3, Clcc1, Phlda3, Cd302,
Anapc2, Eif5b-ps1, Col18a1, Furin, Ahcy, Selenof, Akap17a, Gpat4, Ugp2, Ppcs, Pitpnb, Hp, Acy1, Lrp1, Gstt3, Gsta2, Hnrnpm, Uox, Cul3, Lmbrd1, Oaf, Xpo7, Mgat4b, C9, Mtarc2,
Itih4, Rnpep, Eif5, Cp, Rps19, Eif2s3, Sypl1, Eif4a1, Fgb, Atf3, Washc3, Srsf5, Cops4, Atp5mc3, Htra1, Gstm1, Rpl18, Dgat2, Mrps23, Ppp1r3c, Atp6v0b, Haao, Emc2, Qprt, Alas2,
Tcp1, Hsd17b2, Etf1, Sae1, Tsc22d1, Ppa1, Glod5, Slc38a3, Prg2, Tfam, Slc25a10, Ddc, Cdc5l, Ubl3, Pgap6, Ivd, Akr1c14, Pdia3, LOC120101643, Minpp1, Zfp469, Myd88, Ip6k1, Atp5f1a, Sumo3,
Tmed7, Nedd8, Asic3, Kdelr1, Mgmt, Aldh3a2, Myh9, Stau1, Diaph1, Rnf10, RGD1309362, St3gal6, Selenop, Hsd17b10, Trnt1, Pmpca, Scp2, Abcb6, Apoc1, Enpp3, Sf3b2, Rbm8a, Septin9, Ca3, Laptm4b,
Serp1, Gls2, Gusb, Slc37a4, Hexa, Wbp1l, Sptbn1, Uso1, Cpn1, Plcg1, Inhbe, Osgin1, Rps17, Acp2, Acsl4, Acox1, Itpa, Rps3a, Stat3, Ier2, Ppp2cb, Aldh6a1, Cib2, Nt5e, Prodh2,
Tmed9, Me1, Cyp2f4, Tmem150a, Pex13, Actl6a, Nfe2l2, Ccdc47, Timm13, Naxe, G6pc1, Acsl1, Immt, Sdhb, Zdhhc16, Smpd1, Ola1, Naxd, Adprs, Stard10, Rarres2, Derl1, Psme4, Mrpl28, Arap1,
Rida, Lypla1, Samm50, Macrod1, Fcna, Psmd2, RGD1564906, Sec23b, Emc10, Akr1c3, Srd5a1, Smap2, Pmvk, Lamp1, Serpina10, Pi4ka, Tollip, Rnaset2, Mogs, Cad, Atp2b1, Slco2b1, Arl1, Aspg, Acly,
Pon1, Hao2, Dnpep, Dars1, Dohh, Cdc50a, Rcl1, Etfb, Prph, Abcf1, Fasn, Tsen34, Mgat2, Ttc13, Bpnt1, Swi5, Stac3, Map2k5, Tmem14c, Serping1, Gc, Dhtkd1, Fbxo7, Acads, Tnfaip1,
Rpl6, S100a9, Nlgn2, Gnb1, Rab17, Hal, Cxcl1, Wdr83os, Trim27
